Organism: Mus musculus
Source: Enrichr library RNAseq Automatic GEO Signatures Mouse
Set type: genes differentially expressed between conditions of a GEO RNA-seq study

Up-regulated or higher (250):
2610318N02Rik, Acat1, Adam8, Adarb1, Adsl, Aga, Alg5, Alg8, Ankrd49, Anxa1, Ap3m1, Apmap, Aqp9, Areg, Arhgap11a, Arpp19, Atl3, Atp10a, Atp2b1, B3galt6, B4galt4, Bbs12, BC029722, Bola3, Btla,
Cad, Calcrl, Calm1, Casp6, Cbx5, Ccdc71l, Ccna2, Ccr5, Cd47, Cd48, Cd74, Cdk1, Cdk4, Cip2a, Clcn5, Cndp2, Creb3l2, Crip1, Crtap, Ctnna1, Ctsc, Cxcl3, Cyfip1, Cystm1, Ddost,
Dgcr8, Dhrs13, Dnph1, Dock5, Dut, Ell2, Elovl5, Erg28, Exosc3, Ext2, Fabp5, Fam98b, Fh1, Fignl1, Fkbp3, Flnb, Fosb, Foxp3, Ganab, Gdi1, Gemin4, Glipr2, Gm10182, Gm13237, Gm17641,
Gm4735, Gmppb, Gng10, Gpr83, Gusb, Gzmc, H2-Aa, Hirip3, Hmgb2, Hmgn2, Hnrnpd, Hpcal4, Hsf2, Hspa14, Hus1, Ibtk, Ifi203, Ifit3, Ifng, Ift70a1, Il10, Il13, Il1rn, Il24, Il31,
Il33, Il4, Il4i1, Il5, Ints4, Iqcc, Isoc1, Itgav, Itgb8, Ivns1abp, Jade1, Jagn1, Jcad, Kif13a, Kif20b, Kif23, Klrk1, Krcc1, Lclat1, Lgalsl, Lilrb4a, Lilrb4b, Lmnb1, Man2a1, Man2c1,
Map9, Marcks, Mllt11, Mmp13, Mocs3, Mrpl36, Mrpl42, Mrpl57, Mrps2, mt-Nd5, Myrfl, Nadk, Ncbp2, Nckap1, Ndc1, Ndufaf4, Net1, Nkain1, Npepl1, Nucks1, Nup205, Nup37, Odc1, P2ry1, Pbk,
Pclaf, Pdgfa, Pdhx, Penk, Perp, Pex2, Pgm3, Picalm, Pkib, Plcg2, Ccn3, Pop1, Pou2af1, Ppif, Prdx4, Prkdc, Prmt6, Pros1, Psmc3ip, Ptgs2, Ptk2, Ptprj, Qsox2, Rad18, Rad23a,
Ranbp1, Rbm12, Rcc1, Rcn2, Rhbdd2, Rmi2, Rnf213, Rnft1, Rnpep, Rpf2, Rrm2, Ryk, S100a6, Sanbr, Sdc3, Sephs1, Septin11, Serinc5, Serpina3g, Serpinb9, Serpine1, Sft2d3, Sgo1, Spp1, Slc10a3,
Slc12a4, Slc16a6, Slc20a2, Slc25a33, Slc25a40, Slc2a6, Slc43a1, Smco4, Snu13, Spsb1, Sri, Srsf7, Ssr1, Stoml2, Stxbp6, Suclg1, Syngr2, Tardbp, Tfdp1, Tfrc, Tgfb2, Thyn1, Tia1, Timcc, Tipin,
Tmem126a, Tmem147, Tmem35b, Tmem69, Tnfrsf21, Tnfrsf8, Tpbg, Trit1, Trub1, Ttc32, Ttc39c, Tub, Tusc3, Tyms, Ublcp1, Upp1, Uqcc6, Usp1, Usp46, Wdfy4, Zbtb8os, Zc3h12c, Zdhhc13, Zdhhc2, Zfp3

Down-regulated or lower (250):
Vezf1 Tmem63a Spef1 Adora2a Retreg3 Rps15a Psg23 Sun2 Etfdh Rbm38 Mob3a Gtf2ird2 Trim28 Rhog Plin2 Bcl7b Klhl24 Atg2a Arhgap45 Rpl41 Icam1 B4galt1 Sec24a Dlg4 Akap8l
Bhlhe40 Crtc2 Mvd Rpl13 Ntrk3 Atxn2l Psd Specc1l Rack1 Phf1 Ap4m1 Filip1l Tbc1d22a Cdhr3 Rassf1 Nr1d1 Skil Apol7e Rps24 Saraf Rpl7 Rpl35a Rpl35 Col11a2 Sdc4
Rpl6 Rpl13a Heca 2700049A03Rik Maf1 Foxj2 Rnf43 Vegfb Ccr7 Eomes Anapc16 Tecpr1 Sp6 Zbtb2 Dcaf11 Vps11 Gpr55 Trim46 Supt5 Arhgef9 Tpt1-ps3 Rpl7a Rpl24 Abcb1a Rpl4
Nab2 Rpl17 Rpl36a-ps2 Mroh2a Rel Rps18 Kmt2a Id3 Camk2g Eif2a Tpt1 Maz Rcor2 Rpl9 Myb Fes Ccdc163 Gvin-ps2 4933430I17Rik Ptov1 Tnip1 Ints6 Ppp1r13l Hspa8 Ltb
Pacsin1 Mpst 1700025G04Rik Fbxl20 Rpl5 C1galt1 Usp19 Zc3h7a Gm15427 Rpl26 Taf1d Ldb1 Smg9 F2rl1 Gm2011 Wdr24 Golga2 Gm45062 Gm15500 Pced1b 9930111J21Rik2 Runx3 Abhd4 Parp10 Rps6-ps4
Slc5a3 Rps6 Herpud2 Rpl23a Card11 Eef1g Rpl23a-ps3 Nbeal1 Rps15a-ps8 Wdr26 Ddah2 Zup1 Dusp11 Rpl10a Tdrp Rpl29 Sh2d3c Atf5 Acot9 Trim24 Pnrc1 Rpl22l1 Uimc1 Nr4a1 Rab11b
Epsti1 Marchf7 Zfp219 Rps10 Rpl36a Phf14 Hook2 Rpl18a Rps15 Mtrnr2l7 Btg1 Rgs3 Tcf7 Gramd1a Rps14 Efna2 Herc4 Tut7 Prmt2 Rps28 Als2cl Klf7 Supt4a Zfp821 Rps5
Midn Plekhg2 Rpl36 Ncf1 Tcp11l2 Rad52 Garin3 Arhgap30 H2-Q2 Rpl10a-ps1 Acap1 Ly6c1 Slc28a2b Gm10275 Mcm3ap Gvin4 Zc3h12a Rnf38 Cacnb3 Patj Eef2 Rarg Rpl8 Katna1 Eef1b2
Atf7ip Grina Phf21a Pde3b Rere Pcf11 Phf12 Nipal1 Ptger1 Treml2 Sfn Rpl18 Npepps Eif3h Ypel2 Tg Bbc3 Rps3 Zfas1 Senp7 Sp140 Rpl38 Rpl12 Fam110a Stx2
Rpl28 Frmd8 Adamtsl4 Sh3bp5 Rin3 Rpl37a Evl Rab34 Slfn1 Snhg16 Dync1i2 Dzip1 Rhoh Zkscan17 Rpl32 Rilpl2 Pcyt2 Mrpl45 Prkd2 Bmf Rhov Rpl14 Med26 Pmvk Plpp2

Gene set: Srsf1 Hyperactivity Systemic Autoimmunity GSE136286 1
Study: GSE136286
